Organism: Homo sapiens
Source: Enrichr library LINCS L1000 Chem Pert
Set type: genes differentially expressed after treatment with a drug or compound
Resource: https://clue.io/

Up-regulated or higher (46):
- AGPAT5 (1-acylglycerol-3-phosphate O-acyltransferase 5)
- AKAP13 (A-kinase anchoring protein 13)
- AKR7A2 (aldo-keto reductase family 7 member A2)
- ALPG (alkaline phosphatase, germ cell)
- ATIC (5-aminoimidazole-4-carboxamide ribonucleotide formyltransferase/IMP cyclohydrolase)
- AURKA (aurora kinase A)
- B4GALT6 (beta-1,4-galactosyltransferase 6)
- BSPRY (B-box and SPRY domain containing)
- CD163 (CD163 molecule)
- CD40 (CD40 molecule)
- CDC14A (cell division cycle 14A)
- CENPN (centromere protein N)
- CUL5 (cullin 5)
- CUL9 (cullin 9)
- DACT1 (dishevelled binding antagonist of beta catenin 1)
- EPS15 (epidermal growth factor receptor pathway substrate 15)
- GPER1 (G protein-coupled estrogen receptor 1)
- GPX3 (glutathione peroxidase 3)
- HIGD1B (HIG1 hypoxia inducible domain family member 1B)
- HIGD2A (HIG1 hypoxia inducible domain family member 2A)
- HNRNPA3 (heterogeneous nuclear ribonucleoprotein A3)
- HSPH1 (heat shock protein family H (Hsp110) member 1)
- IGHM (immunoglobulin heavy constant mu)
- IL17RC (interleukin 17 receptor C)
- INF2 (inverted formin 2)
- ING1 (inhibitor of growth family member 1)
- INVS (inversin)
- ITGA2 (integrin subunit alpha 2)
- JUN (Jun proto-oncogene, AP-1 transcription factor subunit)
- MAP2K5 (mitogen-activated protein kinase kinase 5)
- MELK (maternal embryonic leucine zipper kinase)
- MNAT1 (MNAT1 component of CDK activating kinase)
- MOG (myelin oligodendrocyte glycoprotein)
- NFATC4 (nuclear factor of activated T cells 4)
- NREP (neuronal regeneration related protein)
- P2RY13 (purinergic receptor P2Y13)
- PPP1R14D (protein phosphatase 1 regulatory inhibitor subunit 14D)
- PTGDR (prostaglandin D2 receptor)
- RASGRF1 (Ras protein specific guanine nucleotide releasing factor 1)
- RNF34 (ring finger protein 34)
- STIMATE (STIM activating enhancer)
- TADA3 (transcriptional adaptor 3)
- TAOK2 (TAO kinase 2)
- TCF12 (transcription factor 12)
- TM4SF1 (transmembrane 4 L six family member 1)
- ZNF586 (zinc finger protein 586)

Down-regulated or lower (100):
- FOLH1 (folate hydrolase 1)
- SMC4 (structural maintenance of chromosomes 4)
- GNL3L (G protein nucleolar 3 like)
- ADGRE3 (adhesion G protein-coupled receptor E3)
- MBTPS1 (membrane bound transcription factor peptidase, site 1)
- SMNDC1 (survival motor neuron domain containing 1)
- H2AC6 (H2A clustered histone 6)
- CBX8 (chromobox 8)
- CREBL2 (cAMP responsive element binding protein like 2)
- H2BC8 (H2B clustered histone 8)
- CA4 (carbonic anhydrase 4)
- CDC40 (cell division cycle 40)
- HDAC6 (histone deacetylase 6)
- GNRHR (gonadotropin releasing hormone receptor)
- CHRNA4 (cholinergic receptor nicotinic alpha 4 subunit)
- TFAP2A (transcription factor AP-2 alpha)
- CYP51A1 (cytochrome P450 family 51 subfamily A member 1)
- FAIM (Fas apoptotic inhibitory molecule)
- GTF2E2 (general transcription factor IIE subunit 2)
- CNOT4 (CCR4-NOT transcription complex subunit 4)
- ARL4D (ARF like GTPase 4D)
- CDC16 (cell division cycle 16)
- EIF4EBP1 (eukaryotic translation initiation factor 4E binding protein 1)
- ATP8B4 (ATPase phospholipid transporting 8B4 (putative))
- GABRG2 (gamma-aminobutyric acid type A receptor subunit gamma2)
- ASPH (aspartate beta-hydroxylase)
- GPX7 (glutathione peroxidase 7)
- MVB12B (multivesicular body subunit 12B)
- FGFR1 (fibroblast growth factor receptor 1)
- GPR22 (G protein-coupled receptor 22)
- ALOX12B (arachidonate 12-lipoxygenase, 12R type)
- IL1B (interleukin 1 beta)
- ARAP3 (ArfGAP with RhoGAP domain, ankyrin repeat and PH domain 3)
- ANK2 (ankyrin 2)
- ARL1 (ARF like GTPase 1)
- HDGFL3 (HDGF like 3)
- C7 (complement C7)
- HEMK1 (HemK methyltransferase 1, mitochondrial release factors N(5)-glutamine)
- SACK1E (scaffolding CK1 anchoring protein E)
- KXD1 (KxDL motif containing 1)
- AMD1 (adenosylmethionine decarboxylase 1)
- CD36 (CD36 molecule (CD36 blood group))
- XBP1 (X-box binding protein 1)
- FAM149B1 (family with sequence similarity 149 member B1)
- ARMH3 (armadillo like helical domain containing 3)
- ZYX (zyxin)
- ABHD2 (abhydrolase domain containing 2, acylglycerol lipase)
- CARMIL1 (capping protein regulator and myosin 1 linker 1)
- CPOX (coproporphyrinogen oxidase)
- ABCA6 (ATP binding cassette subfamily A member 6)
- AOX1 (aldehyde oxidase 1)
- BHLHE40 (basic helix-loop-helix family member e40)
- EIF2B3 (eukaryotic translation initiation factor 2B subunit gamma)
- FAM149A (family with sequence similarity 149 member A)
- KAZN (kazrin, periplakin interacting protein)
- CPNE6 (copine 6)
- PAFAH1B1 (platelet activating factor acetylhydrolase 1b regulatory subunit 1)
- H2AC4 (H2A clustered histone 4)
- CRNN (cornulin)
- IKBKE (inhibitor of nuclear factor kappa B kinase subunit epsilon)
- PSMG1 (proteasome assembly chaperone 1)
- GATA1 (GATA binding protein 1)
- ADGRA2 (adhesion G protein-coupled receptor A2)
- ZPBP (zona pellucida binding protein)
- PTPRF (protein tyrosine phosphatase receptor type F)
- PLEKHH3 (pleckstrin homology, MyTH4 and FERM domain containing H3)
- PXN (paxillin)
- CELF2 (CUGBP Elav-like family member 2)
- PTPRC (protein tyrosine phosphatase receptor type C)
- AQP1 (aquaporin 1 (Colton blood group))
- BCL6 (BCL6 transcription repressor)
- HTR5A (5-hydroxytryptamine receptor 5A)
- APOE (apolipoprotein E)
- ETAA1 (ETAA1 activator of ATR kinase)
- IARS2 (isoleucyl-tRNA synthetase 2, mitochondrial)
- ATP6V1D (ATPase H+ transporting V1 subunit D)
- ATP2C1 (ATPase secretory pathway Ca2+ transporting 1)
- ASTN1 (astrotactin 1)
- KIF14 (kinesin family member 14)
- PPWD1 (peptidylprolyl isomerase domain and WD repeat containing 1)
- F11R (F11 receptor)
- GPR65 (G protein-coupled receptor 65)
- CIZ1 (CDKN1A interacting zinc finger protein 1)
- CIAO3 (cytosolic iron-sulfur assembly component 3)
- PROS1 (protein S)
- CERS4 (ceramide synthase 4)
- TGFBR2 (transforming growth factor beta receptor 2)
- ATRAID (all-trans retinoic acid induced differentiation factor)
- TRAM2 (translocation associated membrane protein 2)
- EED (embryonic ectoderm development)
- SH3BP5 (SH3 domain binding protein 5)
- CD3E (CD3 epsilon subunit of T-cell receptor complex)
- ASNS (asparagine synthetase (glutamine-hydrolyzing))
- KHDC4 (KH domain containing 4, pre-mRNA splicing factor)
- ACTG1 (actin gamma 1)
- COX5B (cytochrome c oxidase subunit 5B)
- ADAR (adenosine deaminase RNA specific)
- BTN2A2 (butyrophilin subfamily 2 member A2)
- FYN (FYN proto-oncogene, Src family tyrosine kinase)
- GUCY1A2 (guanylate cyclase 1 soluble subunit alpha 2)

Gene set: CPC006 HCC515 24H-BRD-K81473043-0.35
